# BRD-K25649596

Organism: Homo sapiens
Source: Harmonizome dataset LINCS L1000 CMAP Chemical Perturbation Consensus Signatures
Set type: small molecule perturbation
Association: gene-small molecule associations by differential expression of gene following small molecule perturbation
Measurement: gene expression by L1000 assay

Increased expression (187):
CALD1, ELAC1, SCN2A, RMDN1, SLC12A5, DPM1, CCNC, SLC25A32, MTMR6, PRELID3B, ADK, NXT1, PPP1CB, SNRPB2, SPEG, MYL12B, LDHA, HNF4A, LYPLA1, POU3F2, PDLIM3, DSTN, MSR1, OPRL1, PNO1,
BET1L, DNAJA2, NDUFB5, SGCE, SPTB, MSI1, CA7, H2AZ2, LY6H, MRPL13, EMC8, CACNB4, SELENOF, SDC2, SEC23A, ADSS2, HOXA6, LYRM2, CRX, VASP, SNRPG, TPM4, SRP9, HSBP1, NDST3,
KLF5, NIP7, RPL26L1, NDUFAB1, MED28, SPIDR, LAMTOR5, RPA3, NTAQ1, AP1S1, RIOX2, CEND1, GET3, MAGOH, APOC2, SMYD3, ARHGDIG, AP3S1, ATP5PB, SNCB, MRPS28, C1D, MYH13, COA7, TMEM126B,
POLR2K, NRAS, KLHDC3, ATP5MC3, MAIP1, GABRA1, RPP40, ACTA2, ACP1, PDSS1, EBAG9, NFIX, SERPINI2, MCTS1, HTR1E, SLC27A5, TIMM17A, BCAS2, NEK7, ACTG2, RAP1A, ERH, C1QBP, RSL24D1, SLC50A1,
ETFA, MRPL57, CYRIB, TEX13A, EEF1E1, CD58, MRPL35, SNRPE, EIF3M, OR10H1, ATP5F1C, ZNF669, TMEM14B, ACTR10, CRIPT, RAB40C, PPP4C, RBX1, TRIAP1, TIMM8B, DSCC1, NDUFB3, ADAM9, ADSL, ASIC4,
ZNRD2, MDH1, RAD51D, VTCN1, GGH, CDH18, PPIL6, EVI2A, SELENOT, CDKN3, CCDC90B, JPH3, EPO, GET1, PSMA5, PRMT3, MDFI, HES2, GNAI3, TNNI3K, TMEM106B, UBE2K, HOXD12, SUGCT, ANKRD53,
TPRKB, FHL1, CDK6, SARDH, ARL1, ENY2, PAK1IP1, BTBD1, DCTPP1, CD79B, BCAP29, BAALC, DDA1, KLK15, TFB2M, HOXA4, CRADD, DGCR6L, MYL12A, PSMC6, SPIN1, P2RX6, PDP1, NTSR1, KHDRBS2,
KRR1, HTR3B, ADRB1, MTSS2, NOP14-AS1, ADRA2B, G0S2, PDCD10, CAPZA2, POLE3, GCNT4, METTL5

Decreased expression (241):
RBM6, EZH1, HNRNPA1, MDC1, UBR4, ZC3HAV1, SEC16A, WAPL, BTG2-DT, DHX8, MAST4, GON4L, SETD4, WARS1, RBM10, MCM3AP, SETD2, EXOSC10, TRIM68, TMBIM6, DCAF1, SIK3, ZNF609, DYNC1H1, SYNRG,
RBM5, ERCC5, EPRS1, PIGG, ABCD4, ST7, FNBP4, PTBP1, DROSHA, ZRSR2, CNOT1, FSCN1, GNRH1, SLTM, FASLG, MLPH, SERPINB4, BMS1, ADAR, BCL2L13, ICMT, GOLGA1, PI4KB, AACS, ESYT1,
KAT7, TFCP2, PF4, DDX23, ECPAS, FOXJ3, ZNF304, TMEM109, ITK, CHD8, EVC, TNKS, FAM193A, CREBBP, ADAMTS9, ZBTB39, CNOT4, ZNF211, ENTREP3, C2orf42, PPBP, CHERP, UNC13B, PRKX, ZNF84,
CLSTN1, GNE, POU2F1, EP400, TARP, SETD1B, PMEL, VPS39, WDR6, SERPINB3, CTCF, ARHGAP19, TBX3, NXF1, ZSCAN32, ADD1, FBXL7, MTOR, HARS2, TTC21B, GTF3C1, SF3B3, RERE, NUP98, HERC2,
CASC3, BRD8, ACAD8, ACTR1A, SERPINB6, TRIP12, ABCF1, TIMELESS, WDR44, TAP1, ACADVL, SRRT, ZNF638, CRTC3, ALMS1, CEP164, TRIM26, RIPK1, KLC1, HERC1, IGF2R, VCP, NUDCD3, ZNF480, BTRC,
MAP3K4, ZBTB14, DHX57, ELAPOR1, NELFA, GOLGA3, GAK, JADE1, PSIP1, FANCG, PITRM1, ESR1, COBL, SECISBP2, COX15, VPS37C, KMT2A, YY1AP1, PASK, ARHGEF2, CDC16, QRICH1, SEMA4C, PARP12, HDLBP,
DHX30, ARMH3, PIAS3, SNRNP200, PHF10, CHIA, TPP1, SETDB1, APOL2, KLRK1, LRCH3, EEF1A1, BTN3A2, PAPOLG, TFF3, SSRP1, ZBTB40, SELP, RALGAPB, ATXN7, AARS1, PGAP3, RBM19, GOLGB1, SEMA4D,
SMARCD1, TECPR2, EPHX3, COPZ1, SECISBP2L, PCSK7, TNPO3, TPPP3, UBE2C, KLHL22, ARFGAP2, PHIP, OFD1, NASP, HLA-F, FARP2, SUOX, KDM5A, CRY2, SON, DDX24, GPATCH2, SEC31A, WNK1, CEP85,
BACH2, ZDHHC7, ZNF767P, ZBTB3, YLPM1, ZNF419, AHCYL2, MTMR3, FAXDC2, RUFY1, ATG2B, RUSC1, KLRF1, DPF2, COL21A1, CDK13, BTAF1, ZFYVE26, AGO1, PNISR, POU6F1, TTC23, TAPBP, HLA-C, CCSER2,
WDR19, PSEN1, PLAA, ALG13, KLRD1, CHD1L, SKIC2, CASP9, SNRNP70, MMS19, KLHL18, MARS1, EPB41L3, HNRNPU, OGFOD2, CCNJ
